Organism: Rattus norvegicus
Source: PTMsigDB
Category: sites that change under a treatment, curated by PhosphoSitePlus

Proteins with sites that go up (8):
- Akt1 (AKT serine/threonine kinase 1): S473 up; PMID 12710887, 15652488, 20029971, 20064930
- Creb1 (cAMP responsive element binding protein 1): S133 up; PMID 12710887, 11970864, 17046692, 20484048
- Gsk3b (glycogen synthase kinase 3 beta): S9 up; PMID 12710887, 15652488, 12393899
- Kcnj3 (potassium inwardly-rectifying channel, subfamily J, member 3): Y12 up; PMID 16223722, 10833508
- Mapk1 (mitogen activated protein kinase 1): T183 up; Y185 up; PMID 12391593, 16573649, 20029971
- Mapk3 (mitogen activated protein kinase 3): T203 up; Y205 up; PMID 12710887, 12391593, 16573649, 20029971
- Ntrk2 (neurotrophic receptor tyrosine kinase 2): Y705 up; Y706 up; Y515 up; Y701 up; Y816 up; PMID 9582017, 7982951, 20064930, 10533983, 10196222, 15665879 and 1 more
- Rps6kb1 (ribosomal protein S6 kinase B1): T412 up; PMID 20029971, 25903132

Signature: BDNF
